Set: mefenamic acid-1699
Species: Homo sapiens
Database: Harmonizome dataset CMAP Signatures of Differentially Expressed Genes for Small Molecules
Set type: small molecule perturbation
Association: gene-small molecule associations by differential expression of gene following small molecule perturbation
Measurement: gene expression by microarray

Increased expression (99):
ALDOB, NAIP, WDR4, CFAP70, COBLL1, DSC2, ZER1, EFR3B, METTL16, C14orf93, GNG3, NDE1, SLC4A4, ZNF304, KCNK1, SLIT2, TMC6, PAIP2B, ARC, DRD2, SMPDL3B, RPGR, TNFRSF13B, PMP22, MSI1,
NF2, PKNOX2, INPP4A, ZFPL1, PAOX, ZKSCAN5, DVL3, WDFY3, SAFB, ASB1, RAD51B, CDC42, ARVCF, GLYR1, PDCD6, EPS8L1, VPS37A, CPA4, CACNA1I, NOX1, PCDHGA1, WDR25, ASAP3, FLOT1, MDM2,
RPL7, PLK4, FBXL7, CDK3, TMEM184C, NLRX1, FSCN1, HEG1, PLCD1, MAP4, SRPRA, TADA2A, POU2F2, ZNF224, SUGP1, SUPT7L, ADAMTS5, B3GNT4, PPP4R4, CALM1, FKBP10, SLC4A8, TMEFF1, POFUT1, SRRT,
RNF126P1, LRP5L, MXD4, NR4A1, CAVIN1, ARTN, ZNF324, STC1, PICALM, MFNG, SLC35C1, TMPRSS2, GLRX, BTF3P12, SLC39A7, PTGS1, NECTIN3, FBXO31, COA1, JPT2, ARHGDIA, GPATCH4, NF1, NR4A2

Decreased expression (99):
- ABHD18 (abhydrolase domain containing 18)
- AHDC1 (AT-hook DNA binding motif containing 1)
- ALS2CL (ALS2 C-terminal like)
- ANKRD40 (ankyrin repeat domain 40)
- ANXA2P3 (annexin A2 pseudogene 3)
- ARHGAP11A (Rho GTPase activating protein 11A)
- ARRB1 (arrestin beta 1)
- ATP13A2 (ATPase cation transporting 13A2)
- BICRA (BRD4 interacting chromatin remodeling complex associated protein)
- CAPN15 (calpain 15)
- CASP3 (caspase 3)
- CDK20 (cyclin dependent kinase 20)
- CHMP6 (charged multivesicular body protein 6)
- CHPF (chondroitin polymerizing factor)
- CHST12 (carbohydrate sulfotransferase 12)
- CIC (capicua transcriptional repressor)
- CILK1 (ciliogenesis associated kinase 1)
- CRABP1 (cellular retinoic acid binding protein 1)
- DAPP1 (dual adaptor of phosphotyrosine and 3-phosphoinositides 1)
- DCAF10 (DDB1 and CUL4 associated factor 10)
- DCLRE1A (DNA cross-link repair 1A)
- DDX54 (DEAD-box helicase 54)
- DENND4C (DENN domain containing 4C)
- DGCR11 (DiGeorge syndrome critical region gene 11)
- DGKD (diacylglycerol kinase delta)
- DNM1 (dynamin 1)
- EFNA3 (ephrin A3)
- EPHA2 (EPH receptor A2)
- FBXW7 (F-box and WD repeat domain containing 7)
- FGD6 (FYVE, RhoGEF and PH domain containing 6)
- FHOD1 (formin homology 2 domain containing 1)
- FLT4 (fms related receptor tyrosine kinase 4)
- GALNT14 (polypeptide N-acetylgalactosaminyltransferase 14)
- GINS4 (GINS complex subunit 4)
- GLS2 (glutaminase 2)
- GLTP (glycolipid transfer protein)
- GNL3LP1 (G protein nucleolar 3 like pseudogene 1)
- GYS1 (glycogen synthase 1)
- HIRA (histone cell cycle regulator)
- IDI2-AS1 (IDI2 antisense RNA 1)
- IFT70A (intraflagellar transport 70A)
- IREB2 (iron responsive element binding protein 2)
- JUNB (JunB proto-oncogene, AP-1 transcription factor subunit)
- KCNF1 (potassium voltage-gated channel modifier subfamily F member 1)
- KIFC1 (kinesin family member C1)
- LZTS3 (leucine zipper tumor suppressor family member 3)
- MACROH2A2 (macroH2A.2 histone)
- MAP9 (microtubule associated protein 9)
- MAST3 (microtubule associated serine/threonine kinase 3)
- MFAP2 (microfibril associated protein 2)
- MFSD11 (major facilitator superfamily domain containing 11)
- MID1IP1 (MID1 interacting protein 1)
- MITF (melanocyte inducing transcription factor)
- MXD3 (MAX dimerization protein 3)
- NFE2L3 (NFE2 like bZIP transcription factor 3)
- NLK (nemo like kinase)
- NME6 (NME/NM23 nucleoside diphosphate kinase 6)
- OLFML3 (olfactomedin like 3)
- PCBP4 (poly(rC) binding protein 4)
- PDIA3 (protein disulfide isomerase family A member 3)
- PIK3R2 (phosphoinositide-3-kinase regulatory subunit 2)
- PLCB3 (phospholipase C beta 3)
- PLD2 (phospholipase D2)
- PLEKHO1 (pleckstrin homology domain containing O1)
- PLXND1 (plexin D1)
- PNPLA6 (patatin like domain 6, lysophospholipase)
- PTPRE (protein tyrosine phosphatase receptor type E)
- PYCR3 (pyrroline-5-carboxylate reductase 3)
- RAB4B (RAB4B, member RAS oncogene family)
- RALGPS2 (Ral GEF with PH domain and SH3 binding motif 2)
- RNF216 (ring finger protein 216)
- RPAP1 (RNA polymerase II associated protein 1)
- RRP9 (ribosomal RNA processing 9, U3 small nucleolar RNA binding protein)
- SH2D4A (SH2 domain containing 4A)
- SMPD2 (sphingomyelin phosphodiesterase 2)
- SPATA2L (spermatogenesis associated 2 like)
- STK25 (serine/threonine kinase 25)
- STX5 (syntaxin 5)
- SUZ12P1 (SUZ12 pseudogene 1)
- TARS2 (threonyl-tRNA synthetase 2, mitochondrial)
- TCTA (T cell leukemia translocation altered)
- TIMM50 (translocase of inner mitochondrial membrane 50)
- TINF2 (TERF1 interacting nuclear factor 2)
- TMEM183A (transmembrane protein 183A)
- TMEM254 (transmembrane protein 254)
- TNS2 (tensin 2)
- TPTE (transmembrane phosphatase with tensin homology)
- TRAF2 (TNF receptor associated factor 2)
- TRIM16 (tripartite motif containing 16)
- TUBA3C (tubulin alpha 3c)
- UBE2O (ubiquitin conjugating enzyme E2 O)
- ZFAND3 (zinc finger AN1-type containing 3)
- ZMAT5 (zinc finger matrin-type 5)
- ZNF430 (zinc finger protein 430)
- ZNF652 (zinc finger protein 652)
- ZNF696 (zinc finger protein 696)
- ZNF710 (zinc finger protein 710)
- ZNF778 (zinc finger protein 778)
- ZNHIT2 (zinc finger HIT-type containing 2)
